# primidone-3402

Organism: Homo sapiens
Source: Harmonizome dataset CMAP Signatures of Differentially Expressed Genes for Small Molecules
Set type: small molecule perturbation
Association: gene-small molecule associations by differential expression of gene following small molecule perturbation
Measurement: gene expression by microarray

Increased expression (96):
TNFRSF8, ZNF345, REEP2, MYOF, GLP1R, RPH3A, ARTN, ERN2, TRO, TRPV4, SULT1B1, ATP11A, DUSP9, UTF1, C8A, PPARD, ACO2, REC8, TUBB7P, STS, MINAR1, PRLH, ATN1, FAM234B, TRBC1,
GPC3, CCKBR, NDUFA2, FRZB, CD1A, LTC4S, SIGMAR1, ESR1, B3GNT4, UBA6, PDE2A, ARR3, OR3A3, TP63, DIAPH2-AS1, CASP2, FKBP5, RPS4Y1, GNAO1, APOBEC3C, TNK1, NEU3, GPR37L1, POU2F2, CHRNB1,
SSX3, CLDN11, ZNF695, CKMT2, BGN, LMNA, RAPGEF5, RAD52, CAPN2, CFAP70, TCN1, FZD1, KLHL25, AHSP, ISG20L2, BARX2, SCUBE3, OAS1, SBNO2, GRM7, ARC, CD300A, SRSF7, KCNMA1, EIF4EBP2,
CD47, MAU2, SYT13, SNCAIP, SLC24A1, OR10J1, ATP10A, POFUT1, ELAVL3, TBXA2R, GATA2, FRY, FRMD8, PRKACA, NOTCH4, ANXA2P1, CREBZF, RHOH, KIF25, PARD3, TRPM2

Decreased expression (97):
- NYNRIN (NYN domain and retroviral integrase containing)
- PEX26 (peroxisomal biogenesis factor 26)
- ZNF134 (zinc finger protein 134)
- FAM186A (family with sequence similarity 186 member A)
- SAA4 (serum amyloid A4, constitutive)
- CD83 (CD83 molecule)
- GAST (gastrin)
- MAPK10 (mitogen-activated protein kinase 10)
- ZDHHC11 (zDHHC palmitoyltransferase 11)
- PALM (paralemmin)
- A2M (alpha-2-macroglobulin)
- NXPE3 (neurexophilin and PC-esterase domain family member 3)
- TH (tyrosine hydroxylase)
- XYLT1 (xylosyltransferase 1)
- APLP1 (amyloid beta precursor like protein 1)
- KRT83 (keratin 83)
- LARP6 (La ribonucleoprotein 6, translational regulator)
- GAS2 (growth arrest specific 2)
- CXADR (CXADR cell adhesion molecule)
- TNFSF18 (TNF superfamily member 18)
- S100A2 (S100 calcium binding protein A2)
- PLXNA3 (plexin A3)
- LRRC15 (leucine rich repeat containing 15)
- RNF121 (ring finger protein 121)
- KANSL1L (KAT8 regulatory NSL complex subunit 1 like)
- TSGA10 (testis specific 10)
- LYPD1 (LY6/PLAUR domain containing 1)
- NPM3 (nucleophosmin/nucleoplasmin 3)
- MFGE8 (milk fat globule EGF and factor V/VIII domain containing)
- FBXO2 (F-box protein 2)
- CRIP1 (cysteine rich protein 1)
- GRTP1 (growth hormone regulated TBC protein 1)
- EMCN (endomucin)
- ZNF432 (zinc finger protein 432)
- ZNF10 (zinc finger protein 10)
- SLC9A7 (solute carrier family 9 member A7)
- STAG3L4 (STAG3 cohesin complex component like 4 (pseudogene))
- SH3TC1 (SH3 domain and tetratricopeptide repeats 1)
- NKX3-2 (NK3 homeobox 2)
- ZNF668 (zinc finger protein 668)
- LIF (LIF interleukin 6 family cytokine)
- LAIR2 (leukocyte associated immunoglobulin like receptor 2)
- GLRA1 (glycine receptor alpha 1)
- GNG7 (G protein subunit gamma 7)
- TMEM254 (transmembrane protein 254)
- BATF (basic leucine zipper ATF-like transcription factor)
- SLPI (secretory leukocyte peptidase inhibitor)
- ZNF510 (zinc finger protein 510)
- RAB40AL (RAB40A like)
- ADM (adrenomedullin)
- FGD1 (FYVE, RhoGEF and PH domain containing 1)
- IMPG2 (interphotoreceptor matrix proteoglycan 2)
- ERO1A (endoplasmic reticulum oxidoreductase 1 alpha)
- FSCN3 (fascin actin-bundling protein 3)
- SPINK4 (serine peptidase inhibitor Kazal type 4)
- BLNK (B cell linker)
- ZNF37BP (zinc finger protein 37B, pseudogene)
- HYAL3 (hyaluronidase 3)
- UPK2 (uroplakin 2)
- EMID1 (EMI domain containing 1)
- SPEG (striated muscle enriched protein kinase)
- CLGN (calmegin)
- TBKBP1 (TBK1 binding protein 1)
- HERC6 (HECT and RLD domain containing E3 ubiquitin protein ligase family member 6)
- SPRY1 (sprouty RTK signaling antagonist 1)
- SAYSD1 (SAYSVFN motif domain containing 1)
- LOC100131532 (uncharacterized LOC100131532)
- GNAZ (G protein subunit alpha z)
- TBC1D2 (TBC1 domain family member 2)
- HOXC8 (homeobox C8)
- SERPINE2 (serpin family E member 2)
- DRD1 (dopamine receptor D1)
- ZFHX2 (zinc finger homeobox 2)
- IQSEC2 (IQ motif and Sec7 domain ArfGEF 2)
- CHRNA2 (cholinergic receptor nicotinic alpha 2 subunit)
- FKBP10 (FKBP prolyl isomerase 10)
- TRPC5 (transient receptor potential cation channel subfamily C member 5)
- PTCD2 (pentatricopeptide repeat domain 2)
- SLC3A1 (solute carrier family 3 member 1)
- PODNL1 (podocan like 1)
- ARHGDIB (Rho GDP dissociation inhibitor beta)
- ZNF639 (zinc finger protein 639)
- SLC16A4 (solute carrier family 16 member 4)
- IFNAR1 (interferon alpha and beta receptor subunit 1)
- ANKH (ANKH inorganic pyrophosphate transport regulator)
- DTX2 (deltex E3 ubiquitin ligase 2)
- ETNK2 (ethanolamine kinase 2)
- ZNF286A (zinc finger protein 286A)
- SPON2 (spondin 2)
- KLRG1 (killer cell lectin like receptor G1)
- DLK2 (delta like non-canonical Notch ligand 2)
- TMEM260 (transmembrane protein 260)
- RAD54L2 (RAD54 like 2)
- RHBG (Rh family B glycoprotein)
- POPDC3 (popeye domain cAMP effector 3)
- ATAT1 (alpha tubulin acetyltransferase 1)
- DGAT1 (diacylglycerol O-acyltransferase 1)
